Gene set: CPC009 VCAP 24H-BRD-K92981876-10.0
Species: Homo sapiens
Database: Enrichr library LINCS L1000 Chem Pert
Set type: genes differentially expressed after treatment with a drug or compound
Resource: https://clue.io/

Up-regulated or higher (38):
ADH5, ALDH3A2, AOX1, ARHGAP28, ATXN10, BAX, CA12, CBFA2T2, CDKN2A, CHRDL1, CLCN7, DSG2, DTNA, GHR, H2BC8, HAVCR1, HTR3A, IGHM, IL1R1, INHBE, LMX1B, MSH6, NAXD, NOTCH1, NPEPL1,
NQO2, PPP1R14B, PSMD10, REEP4, RELB, RPA1, ZNF783, ZNF787, ZNF79, ZNHIT2, ZNHIT3, ZNHIT6, ZXDC

Down-regulated or lower (24):
- PGRMC1 (progesterone receptor membrane component 1)
- KYAT3 (kynurenine aminotransferase 3)
- BRCA2 (BRCA2 DNA repair associated)
- ASGR2 (asialoglycoprotein receptor 2)
- APOC4 (apolipoprotein C4)
- CDK10 (cyclin dependent kinase 10)
- SATB1 (SATB homeobox 1)
- DOCK6 (dedicator of cytokinesis 6)
- CLOCK (clock circadian regulator)
- AFF1 (ALF transcription elongation factor 1)
- PRB1 (proline rich protein BstNI subfamily 1)
- ANKRD2 (ankyrin repeat domain 2)
- ARHGAP25 (Rho GTPase activating protein 25)
- ECEL1 (endothelin converting enzyme like 1)
- IER3IP1 (immediate early response 3 interacting protein 1)
- DOK4 (docking protein 4)
- RAB27A (RAB27A, member RAS oncogene family)
- RECK (reversion inducing cysteine rich protein with kazal motifs)
- NOP14-AS1 (NOP14 antisense RNA 1)
- SEC22B (SEC22 homolog B, vesicle trafficking protein)
- FEZ2 (fasciculation and elongation protein zeta 2)
- HLA-C (major histocompatibility complex, class I, C)
- REX1BD (required for excision 1-B domain containing)
- IKBKB (inhibitor of nuclear factor kappa B kinase subunit beta)
